# CRCGN009_HEPG2_24H:I05

Organism: Homo sapiens
Source: Harmonizome dataset Carcinogenome Chemical Perturbation Carcinogenicity Signatures
Set type: small molecule perturbation
Association: gene-small molecule perturbation associations by differential expression of gene following small molecule perturbation
Measurement: gene expression by L1000 assay

disodium 4-amino-3-((e)-{4'-[(e)-(2,4-diaminophenyl)diazenyl][1,1'-biphenyl]-4-yl}diazenyl)-5-hydroxy-6-[(e)-phenyldiazenyl]-2,7-naphthalenedisulfonate 1.28 um perturbation at 24 h in HEPG2 (Carcinogenome)

Increased expression (23):
NUDT9 CCDC92 P4HTM INPP4B MOK E2F2 HOXA10 CHMP6 ST3GAL5 GSTZ1 SNAP25 PEX11A GPER1 PACSIN3 DNAJB2 SFTPB H2BC12 NUP133 PMM2 CDC73 LPAR2 EPHA3 BMP4

Decreased expression (17):
- LDHD (lactate dehydrogenase D)
- FIS1 (fission, mitochondrial 1)
- GOLT1B (golgi transport 1B)
- TUBB6 (tubulin beta 6 class V)
- CNDP2 (carnosine dipeptidase 2)
- CCNB2 (cyclin B2)
- HERPUD1 (homocysteine inducible ER protein with ubiquitin like domain 1)
- TRIB3 (tribbles pseudokinase 3)
- SLC25A13 (solute carrier family 25 member 13)
- CASP7 (caspase 7)
- CSK (C-terminal Src kinase)
- OXA1L (OXA1L mitochondrial inner membrane insertase)
- EXT1 (exostosin glycosyltransferase 1)
- ZNF586 (zinc finger protein 586)
- TCERG1 (transcription elongation regulator 1)
- TLCD3A (TLC domain containing 3A)
- PILRB (paired immunoglobin like type 2 receptor beta)
